DCP1A
Homo sapiens, Harmonizome dataset CM4AI KOLF21J CRISPRi Gene Perturbation Atlas

decapping mRNA 1A. Decapping is a key step in general and regulated mRNA decay. The protein encoded by this gene is a decapping enzyme. This protein and another decapping enzyme form a decapping complex, which interacts with the nonsense-mediated decay factor hUpf1 and may be recruited to mRNAs containing premature termination codons. This protein also participates in the TGF-beta signaling pathway. Alternative splicing of this gene results in multiple transcript variants. [provided by RefSeq, Feb 2014] (NCBI Entrez Gene Database, 55802)

Set type: gene perturbation
Association: gene-gene perturbation associations by differential expression of gene A following perturbation of gene B
Measurement: gene expression by RNA-seq

Increased expression (277):
HMGCLL1, CRB1, CD163, PDIA2, MILR1, BTLA, HES7, RASSF10, AFM, OSR2, CXorf65, GJB5, TRIM15, SPINK4, LILRA1, MYO7B, GOT1L1, FAM167A, ZNF492, COLEC10, DUXB, SERPINA11, SERPINA10, IGFL2, OR52A5,
GPR21, FLI1, MYOM2, TBATA, IL2RA, ATOH7, PTGS1, PTGS2, TSHZ1, TPRX1, ACADL, PITX3, ANKRD30B, MROH2A, MUC22, CUBN, SPINT3, ALPK2, BIRC3, GCKR, AVPR2, ADAMTSL5, F7, B3GALT2, CACNG1,
C1orf146, TDRD9, IL37, TMPRSS11D, COXFA4L2, VEGFD, GBP4, ZNF726, ST6GALNAC2, ALX1, MGAT4D, ZNF229, DUSP8, FRG2C, FMO2, DOK2, SPATA46, CCDC190, OR1R1, CIMIP2B, GNG14, PRR20G, PNMA6E, ADAMTSL4-AS2, CIBAR2,
CLEC20A, H2BW2, H2AC1, DUSP29, XKR3, HTR3C, KL, TLR8, GOLGA6L2, ARL5C, LOC124901449, NKX2-3, FAM3D, TBX20, GPR4, CFHR5, XPNPEP2, COX4I2, CDSN, CDKN2A, ASIC4, NPIPB6, GDF9, SAMD11, TARM1,
MPPED1, VCX3A, C7, UTS2, MS4A13, CLDN24, TMPRSS11F, AKR1B15, ERVV-1, GPR157, UBQLNL, SERPINB3, DQX1, PRAM1, LPAR5, BTNL8, PLGLB2, NUTM2D, EPO, CRHBP, TTC9B, SIGLEC16, POTEF, PXT1, SHOX,
ECM1, OR4D11, CTSE, FNDC9, ALDH3A1, TCEA3, VAX2, OR3A3, CHRFAM7A, EFCAB12, ZNF479, SCGB1A1, TP63, SUPT20HL2, LCNL1, OR1B1, CLDN34, CALML5, KCNA7, ESPNL, MAP6, XCR1, IGIP, SERPINA5, GOLGA8M,
SAMD5, SPATA9, DLEC1, PPP1R3G, MMEL1, IL19, SLC35G5, CYP26B1, TCN1, CFI, ART1, TF, IFNK, LYZL1, OR11G2, DMRT3, ARHGAP40, CD8A, TUBAL3, DKK1, TSKS, CXCR5, DRC1, ANKRD61, CIB4,
TREH, CLCNKA, PAGE4, POU2AF1, C2CD4B, GPRC5D, SYT15B, RPS21-DT, VCX, RNF24, TSLIG3B, IL6R, PDE11A, IL12A, SLC13A4, ZBTB6, YWHAB, NOL10, TMT1B, ANXA4, ABTB1, CSE1L, ADRA2B, NT5E, FOXP4,
NACAD, EPHA10, NKD2, SULT1A2, LCP1, ICAM1, PRIM1, RRAGD, SSH3, COA6, LMAN1, CNTN4, LZTFL1, SCAF4, FXR1, SAMD10, SLA, TMEM151A, VRTN, CCDC14, PGBD2, LDLRAP1, ATAD1, WASHC2C, TRPM8,
ATAD2B, RAB3IP, CTXND1, C20orf204, HES4, ADORA1, ZNF18, ULBP3, MAGEH1, REV1, LECT2, PCGF6, LYRM9, ARV1, E2F7, FTSJ3, ELOA, ATXN3, TMCO4, RNF212B, PLAGL1, GCNT4, EAF1, COX5B, POM121,
LRCH3, RIDA, ENTPD6, MAGED1, PLD5, TNFRSF11B, LYRM4, GALNT2, HHIPL1, ZNF564, WDR11, NCOR2, DDX56, TBC1D10B, PIGM, PODXL2, DMKN, MIF4GD, CA10, JMY, KCTD6, CENPS, CYB5R4, SEC24C, POLR3F,
POLR1F, MRPL32

Decreased expression (128):
- TBX15 (T-box transcription factor 15)
- PRSS21 (serine protease 21)
- SLC9A2 (solute carrier family 9 member A2)
- SGK2 (serum/glucocorticoid regulated kinase 2)
- SP140 (SP140 nuclear body protein)
- PADI3 (peptidyl arginine deiminase 3)
- SLX1A (structure-specific endonuclease subunit SLX1A)
- GABRG1 (gamma-aminobutyric acid type A receptor subunit gamma1)
- CD86 (CD86 molecule)
- ASAH2 (N-acylsphingosine amidohydrolase 2)
- ABHD14B (abhydrolase domain containing 14B)
- VTCN1 (V-set domain containing T cell activation inhibitor 1)
- GAD1 (glutamate decarboxylase 1)
- TNFSF4 (TNF superfamily member 4)
- CCR6 (C-C motif chemokine receptor 6)
- AIFM3 (AIF family member 3)
- VWA5B1 (von Willebrand factor A domain containing 5B1)
- CSP2 (CS pseudogene 2)
- MFAP4 (microfibril associated protein 4)
- GJA9 (gap junction protein alpha 9)
- OVGP1 (oviductal glycoprotein 1)
- RFPL2 (ret finger protein like 2)
- SHCBP1 (SHC binding and spindle associated 1)
- CD1D (CD1d molecule)
- MTNR1A (melatonin receptor 1A)
- CPLX4 (complexin 4)
- TBC1D28 (TBC1 domain family member 28)
- GRB14 (growth factor receptor bound protein 14)
- ITGB3 (integrin subunit beta 3)
- TAFA3 (TAFA chemokine like family member 3)
- ITGA10 (integrin subunit alpha 10)
- DLK1 (delta like non-canonical Notch ligand 1)
- THBD (thrombomodulin)
- GRIN3B (glutamate ionotropic receptor NMDA type subunit 3B)
- UBXN10 (UBX domain protein 10)
- GFY (golgi associated olfactory signaling regulator)
- TENT5D (terminal nucleotidyltransferase 5D)
- GBX1 (gastrulation brain homeobox 1)
- EIF2S3B (eukaryotic translation initiation factor 2 subunit gamma B)
- LMOD1 (leiomodin 1)
- RAMACL (RNA guanine-7 methyltransferase activating subunit like)
- ITGB7 (integrin subunit beta 7)
- LIMD2 (LIM domain containing 2)
- NPIPA5 (nuclear pore complex interacting protein family member A5)
- MEIOB (meiosis specific with OB-fold)
- CLVS1 (clavesin 1)
- STC1 (stanniocalcin 1)
- DCP1A (decapping mRNA 1A)
- CCDC126 (coiled-coil domain containing 126)
- LPAR6 (lysophosphatidic acid receptor 6)
- CBR3 (carbonyl reductase 3)
- PWWP3A (PWWP domain containing 3A, DNA repair factor)
- GABBR2 (gamma-aminobutyric acid type B receptor subunit 2)
- ABCC8 (ATP binding cassette subfamily C member 8)
- ETFBKMT (electron transfer flavoprotein subunit beta lysine methyltransferase)
- ATAD3C (ATPase family AAA domain containing 3C)
- RCC2 (regulator of chromosome condensation 2)
- GABRQ (gamma-aminobutyric acid type A receptor subunit theta)
- KCNK13 (potassium two pore domain channel subfamily K member 13)
- CPLX1 (complexin 1)
- CCDC184 (coiled-coil domain containing 184)
- ART3 (ADP-ribosyltransferase 3 (inactive))
- RAB3D (RAB3D, member RAS oncogene family)
- TSPAN10 (tetraspanin 10)
- BCL2L2 (BCL2 like 2)
- MCM5 (minichromosome maintenance complex component 5)
- TGFBR2 (transforming growth factor beta receptor 2)
- STX8 (syntaxin 8)
- ARNT2 (aryl hydrocarbon receptor nuclear translocator 2)
- GATAD1 (GATA zinc finger domain containing 1)
- LCORL (ligand dependent nuclear receptor corepressor like)
- MOCS3 (molybdenum cofactor synthesis 3)
- GAL3ST4 (galactose-3-O-sulfotransferase 4)
- CENPT (centromere protein T)
- CTIF (cap binding complex dependent translation initiation factor)
- GPR162 (G protein-coupled receptor 162)
- GSG1L (GSG1 like)
- SNX4 (sorting nexin 4)
- PARP10 (poly(ADP-ribose) polymerase family member 10)
- MMAA (metabolism of cobalamin associated A)
- RSKR (ribosomal protein S6 kinase related)
- C12orf42 (chromosome 12 open reading frame 42)
- RAMP3 (receptor activity modifying protein 3)
- HEATR6 (HEAT repeat containing 6)
- TIMM9 (translocase of inner mitochondrial membrane 9)
- CADPS2 (calcium dependent secretion activator 2)
- IFT27 (intraflagellar transport 27)
- ZDHHC24 (zDHHC palmitoyltransferase 24)
- ANKFN1 (ankyrin repeat and fibronectin type III domain containing 1)
- FHL2 (four and a half LIM domains 2)
- LIPT2 (lipoyl(octanoyl) transferase 2)
- GABRA2 (gamma-aminobutyric acid type A receptor subunit alpha2)
- ZMAT2 (zinc finger matrin-type 2)
- ATP5MC1 (ATP synthase membrane subunit c locus 1)
- CCDC122 (coiled-coil domain containing 122)
- RMC1 (regulator of MON1-CCZ1)
- VPS37C (VPS37C subunit of ESCRT-I)
- EPHA6 (EPH receptor A6)
- ZNF586 (zinc finger protein 586)
- GOLGA8A (golgin A8 family member A)
- SIRT6 (sirtuin 6)
- SNTB1 (syntrophin beta 1)
- ITPRIPL1 (ITPRIP like 1)
- LLGL2 (LLGL scribble cell polarity complex component 2)
- GIGYF2 (GRB10 interacting GYF protein 2)
- PPCDC (phosphopantothenoylcysteine decarboxylase)
- A2M (alpha-2-macroglobulin)
- OXSM (3-oxoacyl-ACP synthase, mitochondrial)
- PEX19 (peroxisomal biogenesis factor 19)
- LRRC3B (leucine rich repeat containing 3B)
- SLC35B3 (solute carrier family 35 member B3)
- GSS (glutathione synthetase)
- PDZRN3 (PDZ domain containing ring finger 3)
- BZW1 (basic leucine zipper and W2 domains 1)
- POLA2 (DNA polymerase alpha 2, accessory subunit)
- RAB17 (RAB17, member RAS oncogene family)
- NPAS1 (neuronal PAS domain protein 1)
- CFAP69 (cilia and flagella associated protein 69)
- BST2 (bone marrow stromal cell antigen 2)
- ISCA2 (iron-sulfur cluster assembly 2)
- RASGRP4 (RAS guanyl releasing protein 4)
- FBXL13 (F-box and leucine rich repeat protein 13)
- DCUN1D4 (defective in cullin neddylation 1 domain containing 4)
- TMEM221 (transmembrane protein 221)
- ITGB3BP (integrin subunit beta 3 binding protein)
- ITCH (itchy E3 ubiquitin protein ligase)
- UGT3A1 (UDP glycosyltransferase family 3 member A1)
- HDDC3 (HD domain containing 3)
